# LJP008 A549 24H-decitabine-1.11

Organism: Homo sapiens
Source: Enrichr library LINCS L1000 Chem Pert
Set type: genes differentially expressed after treatment with a drug or compound
Resource: https://clue.io/

Up-regulated or higher (2):
CDKN1A, CYP1A1

Down-regulated or lower (8):
GREM1, IGKV1-5, IGKV4-1, PBX1, PDGFD, RARRES1, TPBG, ZMIZ1
